Gene list: Aminoglutethimide-350 mg/kg in CMC-Rat-Liver-0.25d
Species: Rattus norvegicus
Database: Enrichr library DrugMatrix
Set type: genes differentially expressed in rat or human cells and tissues after a compound
Resource: https://ntp.niehs.nih.gov/drugmatrix/

Up-regulated or higher (326):
Usp14, Tmed2, Polg2, Gstt3, Timm10b, Pop5, Mgat1, Selenbp1, Selenow, Pgap4, Macrod1, Rack1, Ebpl, Tmem248, Psmc1, Cycs, Eef2, Etf1, Trappc5, Irak1, Prps1, Rrbp1, Lrp11, Psmc4, Insig2,
Dlat, Cops4, Guk1, LOC679725, Sult1e1, Decr1, Rbp1, Psme1, Tmem14c, Hprt1, Polg, Inhbe, Slc37a4, Dars1, Adora3, Igfbp2, Bcas2, Mrps23, C18h18orf32, Psma4, Orm1, Ephx2, Rpl23, Rps19, Retsat,
Jagn1, Mrpl32, Usp5, Ptpn21, Nedd8, Micos10, Pgam1, Acadvl, Pecr, Aspg, Rps11, Asgr2, Pbld1, Ahcy, Dusp3, Hp, Arid2, Rpl10a, Timm8a1, Hmga2, Cltc, Mrpl11, Acadl, HSD3B, Cyp3a18,
Ube2b, Rpl29, Pmpca, Ldhal1, Fth1, Chchd3, Nae1, Cops6, Rarres2, Cox5a, Cpt2, Pemt, Tmem223, Rps20, Haao, Herpud1, Clns1a, Tmed9, Mpnd, Emc3, Lamp1, RGD1561181, Vps25, Eif5, Psmb3,
Tor1aip1, Babam2, Cdipt, Kgd4, Slc2a2, Hsd3b7, Gstm1, Mrpl18, Srm, G3bp2, Gys2, Rps10, Tfrc, Tgfbr1, Psmd3, Mlycd, Qprt, Pold4, Ddx1, Mrpl28, Snrnp27, Ppp1cc, Glod5, Aox1, Slc3a2,
Hadhb, Mrpl9, Phb2, Ltap1, Sdhb, Cyb5a, Psmd6, Psmd9, C1qa, Tyrobp, Pgk1, Serpina10, Psmd12, Dpm2, Selenof, Mbl1, Ftcd, Nploc4, G0s2, P4hb, Acox2, Cyp2c6, Ttn, Cpt1a, Pcbp1,
Ndufs7, Mrpl16, Rps17, Glyatl2, Alas1, Apoc1, Trpc4ap, Timm10, Lamtor1, Gamt, Mrpl17, Fbp1, Timm13, Cyp7a1, Marchf6, Tmem256, Psmc5, Fabp7, Snrpb, Mrpl15, Cope, Alkbh3, Inmt, Thap3, C1qb,
Tfam, Vkorc1, Rpl12, C1h11orf58, Dohh, Slc22a1, Atp5f1d, Pccb, Sod2, Sephs2, Sdf2l1, Cmbl, Auh, Lamtor2, Sod1, Gnmt, Nipsnap3a, Slc22a7, Adprs, Pgrmc1, Stard10, Azgp1, Dnpep, Apoa2, Ctsl,
Atp6v0b, Bola1, Slc27a2, Nlgn2, Nubp1, Ndufa5, Eif2s1, Adi1, Acads, Apoe, Bkgd, Hadh, Rbis, Exosc4, Eif4a1, Rdh16, Cox7b, Khk, Trir, Gckr, Tcp1, Mgat2, Hrg, UGT1A6, Pef1,
Cyp3a23-3a1, Cyp2a2, Cyp2e1, Oas1k, Bri3, Ggh, Stbd1, Serp1, Nme2, Copb2, Arf5, C5h1orf50, Mtarc2, Psma5, Sar1b, Rexo2, Fbxw5, Rpsa, Snrnp25, Secisbp2l, Uox, Tmem205, Serpina3n, Ppif, Hacl1,
Psmd5, SULT1C1, Maob, Urah, Use1, Hsd17b2, Nr1i2, Emc10, Rnf139, Cyp3a9, Churc1, Abcb11, Ppcs, Atp5mc2, Ran, Ttc1, Tsku, Dynll2, Pon1, Hspb8, Npm1, Ppm1b, Abcb6, Bsg, Rpl39,
Dus1l, Pacc1, Psmc2, Gadd45a, Rpl6, Pdia4, Acaa2, Eif2s2, Psmd13, Mrpl53, Mpst, Nr1h4, Sccpdh, Rps15, Psmd4, Grpel1, Cd63, Suclg1, Acat1, Ppie, Sars1, Ctsf, Prdx4, Ugt2b15, Hikeshi,
Txndc15, Rab5if, Fkbp11, Stap2, Cyp2c11, Psmb7, RGD1564906, Gars1, Akt1, Urod, Skic8, Rpl10, Sephs1, Hspe1, Slc25a20, Slc38a2, Clec4f, Ephx1, C1qc, Gsta2, Ldha, Asgr1, Hspa8, Dazap1, Ethe1,
Tbca

Down-regulated or lower (274):
Cideb, Kmo, RGD1565157, Mtss1, Nfib, Nrep, Nedd4, Cfi, Mgat4b, Enpp3, Tmed7, Akr7a3, C2, Lman1, Acsl4, Lipc, Slc6a18, Kat2b, Dusp7, Grhpr, Glul, Bcap31, Slco2b1, Mrps5, Tram1,
Slc38a3, LOC120102456, Vtn, Ugp2, Larp4b, Wbp1l, Rnase4, Slc40a1, Pnp, Ca3, Psma2, Gldc, St3gal6, Scp2, Pkdcc, Hmgb1, Abhd14b, Serpina3c, RGD1309362, Psma6, C1s, Slpi, Eef1b2, Fmo1, Nit1,
Prkd3, Snw1, Ccl22, Copz1, Spcs3, Ybx1, Os9, Sult2a1, Man1a1, Echdc2, Cpb2, Slc25a30, Mag, Fads2, Adhfe1, Fdft1, Dlc1, Tns1, Aadac, Stmn1, Akr1d1, Ces1c, Apcs, Col18a1, Ei24,
Esd, Ddc, Aldh6a1, Irf2bpl, Tmem50a, Itih3, Ibsp, Clpx, Adh1c, Acss2, Nt5e, C9, Tat, Tm9sf2, Aldh3a2, Pah, Chpt1, Psma1, Comt, Tent2, Avpr1a, Nop10, Hao2, Mif, Papss2,
Adipor2, Pex5, Sparc, Zfp36l1, Baat, Itih4, Hsd17b10, Osgin1, Ang, Prph, Gnpnat1, Hypk, Tst, Sc5d, Txn1, Armcx2, Hspa5, Etfb, Vegfa, Cd302, Ndufb11, Cp, Ppp1r3c, Zfand6, Cth,
Akap4, Rcbtb2, Pts, Echs1, Pigr, Tprg1l, Dab2ip, Pmvk, Uqcrh, Ebp, LOC120101643, Aadat, Ybx3, Ivns1abp, Rdh7, Atp5f1c, Hnrnpm, Gnb1, Tspan31, Dgat2, C4bpb, Adtrp, Idi1, Coa5, Lrp6,
Sert1, Kank1, Slc10a1, Eif3h, Srd5a1, Pck1, Lypla1, Calm2, Fads1, Gbe1, Plg, Dpys, Atp5po, Serpind1, Rps6, Faap24, Rnf19a, Cyp4f6, C13h1orf115, Spp2, Tsc22d1, Gk, Carhsp1, Alb, Smpd1,
Serpina3m, Cyp1a2, Ddx6, Stmp1, Znrf1, Rps8, Icam1, Hmgcs1, Rida, Pxmp2, Fabp1, Msmo1, Egfr, Ctsc, Sumo3, Rnf128, Mtpn, Smpdl3a, Reln, Vmp1, Mgat3, Kcna2, Nsdhl, Tacr1, Reep6,
Fmo5, Clcn1, Manf, Tmem183a, Cdc50a, Ece1, Otc, Dhrs1, Rab11a, Fetub, Hsbp1, Cyp51, As3mt, Serping1, Cxxc5, Tpt1, Enpp1, Sdc2, Tgoln2, Ndufs6, Kynu, Creg1, Fgb, Syvn1, RGD1565889,
Il33, Tmem150a, Selenop, Cdc42, Upb1, Cdv3l1, C3, F10, Rpl35a, Atp5f1a, Crot, Rbbp7, Slc19a2, Mgst1, Bach1, Popdc2, Gc, Thada, Napa, Cdh1, Banf1, Gne, Amfr, Eef1g, Apoa5,
Net1, Fasn, Gspt1, Cyp2c22, Tm4sf4, Ankrd13c, Cdo1, Rpl32, Dcxr, Vdac3, Stac3, Pon2, Fam120a, Gsta3, Dst, Map2k5, Atp5mc3, Cisd1, Plpp3, Stt3b, Acly, Id2, Plbd1, Helz2
